# BRD-K37865504_-666_MCF7_24.0_h_10.0_um

Organism: Homo sapiens
Source: Harmonizome dataset LINCS L1000 CMAP Signatures of Differentially Expressed Genes for Small Molecules
Set type: small molecule perturbation
Association: gene-small molecule associations by differential expression of gene following small molecule perturbation
Measurement: gene expression by L1000 assay

Increased expression (78):
- 1060P11.3
- ACTA1 (actin alpha 1, skeletal muscle)
- ACTC1 (actin alpha cardiac muscle 1)
- ACTN1 (actinin alpha 1)
- ADM (adrenomedullin)
- ALDH7A1 (aldehyde dehydrogenase 7 family member A1)
- AMIGO2 (adhesion molecule with Ig like domain 2)
- ANXA1 (annexin A1)
- ARL4C (ARF like GTPase 4C)
- BMP4 (bone morphogenetic protein 4)
- CAPN2 (calpain 2)
- CAV1 (caveolin 1)
- CAV2 (caveolin 2)
- CCN2 (cellular communication network factor 2)
- CD40 (CD40 molecule)
- CD44 (CD44 molecule (IN blood group))
- CEACAM6 (CEA cell adhesion molecule 6)
- CHST15 (carbohydrate sulfotransferase 15)
- CRIM1 (cysteine rich transmembrane BMP regulator 1)
- CYP3A5 (cytochrome P450 family 3 subfamily A member 5)
- DCHS1 (dachsous cadherin-related 1)
- DENND1B (DENN domain containing 1B)
- DHRS3 (dehydrogenase/reductase 3)
- DLK1 (delta like non-canonical Notch ligand 1)
- DPYSL2 (dihydropyrimidinase like 2)
- DUSP4 (dual specificity phosphatase 4)
- EDN1 (endothelin 1)
- EGLN3 (egl-9 family hypoxia inducible factor 3)
- EPAS1 (endothelial PAS domain protein 1)
- EREG (epiregulin)
- EZR (ezrin)
- F2RL1 (F2R like trypsin receptor 1)
- FSCN1 (fascin actin-bundling protein 1)
- GABBR2 (gamma-aminobutyric acid type B receptor subunit 2)
- GJA1 (gap junction protein alpha 1)
- GLIPR1 (GLI pathogenesis related 1)
- GPR161 (G protein-coupled receptor 161)
- HBEGF (heparin binding EGF like growth factor)
- HIC2 (HIC ZBTB transcriptional repressor 2)
- INAVA (innate immunity activator)
- INHBB (inhibin subunit beta B)
- KLF6 (KLF transcription factor 6)
- KRT23 (keratin 23)
- KRT81 (keratin 81)
- LGALS4 (galectin 4)
- LOXL2 (lysyl oxidase like 2)
- MAP1B (microtubule associated protein 1B)
- MEIS2 (Meis homeobox 2)
- MICAL1 (microtubule associated monooxygenase, calponin and LIM domain containing 1)
- NEB (nebulin)
- NELL2 (neural EGFL like 2)
- NNMT (nicotinamide N-methyltransferase)
- NPTX2 (neuronal pentraxin 2)
- NT5E (5'-nucleotidase ecto)
- P3H2 (prolyl 3-hydroxylase 2)
- PAWR (pro-apoptotic WT1 regulator)
- PCK1 (phosphoenolpyruvate carboxykinase 1)
- PDE4B (phosphodiesterase 4B)
- PHLDA1 (pleckstrin homology like domain family A member 1)
- RAP1GAP (RAP1 GTPase activating protein)
- RGCC (regulator of cell cycle)
- RNF19B (ring finger protein 19B)
- RTN2 (reticulon 2)
- S100P (S100 calcium binding protein P)
- SERPINB5 (serpin family B member 5)
- SOCS2 (suppressor of cytokine signaling 2)
- SOX9 (SRY-box transcription factor 9)
- TAGLN (transgelin)
- TBC1D8 (TBC1 domain family member 8)
- TCL1A (TCL1 family AKT coactivator A)
- TNFRSF21 (TNF receptor superfamily member 21)
- TNNT1 (troponin T1, slow skeletal type)
- TPM1 (tropomyosin 1)
- TPM2 (tropomyosin 2)
- TPM4 (tropomyosin 4)
- TUBA4A (tubulin alpha 4a)
- TUBB2A (tubulin beta 2A class IIa)
- ZYX (zyxin)

Decreased expression (74):
AKR1C3, AKR7A2, ARMCX2, B3GNT1, C1S, CA12, CCNF, CDCA4, CDK1, CDKN1C, CFB, CHPT1, CSTA, CXCL12, CXCL14, CYBA, DNAJC12, DTL, EED, ERG28, ESR1, FAM111A, FIS1, GADD45B, GATA3,
H2AX, HES1, HLTF, HOXC10, IFIT1, IGFBP5, IMP3, IRX5, LGALS3BP, LRIG1, LSM4, MAGED1, MELK, MINDY1, MKI67, MOAP1, MUC1, NFKBIA, NME4, NOLC1, NUSAP1, OAT, PCLAF, PCNA, PDCD4,
POLG2, PRKCD, PTGES, RFX5, RPS4Y1, SELENOP, SLC19A2, SLC37A4, TCIM, TFF3, TFPI2, TMED10, TMEM38B, TMPO, TOP2A, TPD52L1, TRAPPC4, TYMS, UBE2A, UBE2C, UBR7, UNG, WFDC2, XBP1
